Gene set: KUC104235N
Species: Homo sapiens
Database: Enrichr library LINCS L1000 Chem Pert Consensus Sigs
Set type: genes differentially expressed after treatment with a drug or compound
Resource: https://maayanlab.cloud/sigcom-lincs/#/Download

Up-regulated or higher (248):
KLK11, KIF1B, LRRN3, LEF1, INHBB, NLRP2, DHCR24, LTF, SLC2A5, FASN, SCGB1D2, IL32, ALOX5, LMO3, CST1, HOXB6, SPRR1B, TRIM22, CADM1, SLC1A3, EIF4G1, PAICS, MPC2, EIF2S3, NR2F6,
KRT81, SLC15A2, EGFL6, KLHDC8A, PSMD10, CAPN2, UPK1B, PPP2R5A, ARPC5, POSTN, P3H2, SERPINB9, S100A7, MGST3, GLO1, HBB, CSTA, HOXB2, ARF3, SELENOT, KRT19, API5, SLC16A1, HUWE1, HSD3B1,
HIC2, NPIPB3, ERAP1, NHERF1, CA11, S100A10, TNC, COL4A5, UBE2N, S100A9, SCD, ADM, CD59, FABP7, NREP, SCEL, CEACAM1, CAND1, PEG10, WFDC2, SRSF5, NDUFV2, HLA-DQA1, ALDH5A1, ATP2B4,
SPON1, IFNAR1, GMFB, SP140L, MEIS1, SPTSSA, PAGE4, NDRG3, DSC2, DHRS2, CYB5A, KRT14, BEX1, ZNF395, S100A2, DSP, CLDN7, RAB25, KLK8, GSTA4, PGAM1, GSPT2, IFITM1, L1CAM, SCN3A,
LAMP3, RNASE2, ABLIM1, RGS13, TOMM20, MSMO1, PDCD6, SERPINB5, KRT13, IKZF1, SPINK5, CNN3, UQCRFS1, DHFR, TCTN2, TENM1, TACSTD2, TARDBP, CFTR, COL7A1, EPHX2, GSTA1, SELENBP1, FGB, TTR,
STK26, PPA1, ZNF750, SLC2A1, NFATC3, COXFA4L2, IL2RA, COG5, CP, CCNB1IP1, CYP1B1, HPGD, S100A8, NPR3, FGG, SPRR1A, KRT15, TM2D1, RANBP1, KIF20A, STAC, SERPINB3, HMGCS1, SNAP25, ERBB4,
SFTPB, TPD52L1, CALML3, CYB5R2, MUC4, KRT7, RRS1, ELANE, CHI3L1, PXDN, TGM1, HDDC2, CST6, TCL1A, MMP8, ME2, BCL3, CRCT1, SOX11, EPN2, SELENOP, CASP2, DSC3, MAMLD1, STAP1,
GPR88, DLD, APOBEC3A, CDK6, SPRR3, SPRR2B, TKT, KDM5A, TNFSF10, INA, COL3A1, CDC50A, PCP4, VSNL1, UBQLN2, DBI, CEACAM6, CFB, GRIA2, PKP2, GJA1, SERPINB2, BST2, CLDND1, EED,
PKM, APLP2, IMPA2, EPS8L2, ABCD3, EIF5A, ATP8B4, CNTNAP2, COPB2, CDH2, ACTB, NUP107, SLC1A1, RPRM, TAGLN2, PSG5, XAF1, GPATCH8, TOP2A, TCAF1, ALOX15B, GABBR1, KLK10, S100A14, POLR2J2,
AUTS2, ALDH3A2, RRM1, PERP, TMPRSS11E, TFRC, CEMIP, SINHCAF, NDP, BAALC, PITX1, KRT17, CIAO3, NEFM, TUBB, RBBP7, NYNRIN, TCEA1, CLIC5, CA12, RUBCNL, LBH, AQP3

Down-regulated or lower (249):
A2M, ABCA8, ACP5, ADGRF5, ADGRL4, ADH1B, AGR2, AKAP12, AKT3, ALDH1A1, AMZ2, ANXA10, AREG, ARG2, ARHGEF7, ARL4A, ASPN, ATP2B1, ATP6V1C1, BAZ2B, BCHE, BCL2A1, BID, BMP6, C2CD5,
C5AR1, CAVIN2, CCDC86, CD300A, CD302, CD36, CD8A, CD93, CDH5, CDK17, CEP170, CFD, CHKA, CHMP1A, CHN2, CHORDC1, CHST7, CIAPIN1, CIRBP, CLDN5, COASY, COL9A3, COPS7A, COQ8A, CPT1A,
CPVL, CRELD2, CRIP2, CRISPLD2, CSGALNACT2, CSRP1, CTBP2, CTSC, CXCL14, CXCL9, CYBA, CYBRD1, DENND2D, DEPTOR, DLC1, DNAAF5, DNAJB1, DNAJB4, DPYD, DUSP6, DYSF, EFNB2, ELK3, EMCN, EML1,
EPCAM, EPS8, ERG, EVI2A, EXOSC4, FAM149A, FCGRT, FERMT2, FHL1, FJX1, FKBP10, FRZB, FSTL1, GAREM1, GEM, GNAI1, GNG11, GOLGA8H, GPM6B, GPNMB, GPR137B, GPX7, GSTM3, GUCY1A1, GUCY1B1,
HCLS1, HEY1, HHEX, HLA-DMB, HLA-DPA1, HLA-E, HMOX1, HOMER1, HSPA2, HSPA6, HSPH1, ICAM2, ID1, IDH2, IER5, IL1R1, IL6ST, IL7R, INPP4B, INTS13, ITGA4, ITM2A, JAM3, JCHAIN, JMJD6,
KAT6B, KLF10, KYNU, LAGE3, LAP3, LDLRAD4, LGALS1, LMO2, LPGAT1, LTBP3, LYRM1, MAFB, MAP4K4, MCAM, MCOLN1, MCTP1, MFAP3L, MGLL, MGP, MLF1, MMD, MMRN1, MS4A4A, MT1F, MTERF3,
MYH11, NANS, NBN, NEU1, NID1, NKX2-2, NOSIP, NPTX2, NPY1R, NUP58, OGN, OMD, PDGFA, PDGFC, PDGFD, PDIA3, PDK4, PDLIM3, PDLIM5, PER1, PITPNC1, PLEKHA5, PLEKHO2, PLN, PLTP,
PLVAP, PLXNC1, POMZP3, PPM1D, PPP2R5E, PROM1, PRR7, PSPC1, PTPRN2, PTX3, QKI, RAB20, RAB38, RGS1, RGS5, RIPK2, RNASE1, RPS4Y1, RPS6KA2, RRAGD, RRP12, S100P, SAMSN1, SAT1, SERPINF1,
SGK1, SKAP2, SLC35F2, SLC39A4, SLIT2, SMTN, SNX11, SPRY1, SRPX, SSBP2, STAB1, STAG2, STARD13, STC1, STUB1, TBC1D8, TCIM, TEK, TENT5C, TEX30, TFPI2, TGFB1I1, TGFBR2, THAP11, THBS4,
TIE1, TM6SF1, TMEM47, TOB1, TOB2, TOR1A, TOX3, TP53BP1, TPSAB1, TPSB2, TRMT112, TSPAN4, TYROBP, UAP1L1, UGDH, VAT1, VWF, WIPI1, WWP1, ZBTB16, ZFAND6, ZFP36L1, ZNF329, ZNF410
